Organism: Homo sapiens
Source: Enrichr library LINCS L1000 Chem Pert
Set type: genes differentially expressed after treatment with a drug or compound
Resource: https://clue.io/

Up-regulated or higher (11):
DOCK9 ALG12 IFNA2 CSK CEP104 CCND2 ASIC2 DNAH3 LDHC SNHG20 NUBP2

Down-regulated or lower (19):
- TAF6 (TATA-box binding protein associated factor 6)
- CDT1 (chromatin licensing and DNA replication factor 1)
- ATF1 (activating transcription factor 1)
- CGA (glycoprotein hormones, alpha polypeptide)
- CSGALNACT2 (chondroitin sulfate N-acetylgalactosaminyltransferase 2)
- TCFL5 (transcription factor like 5)
- BDH2 (3-hydroxybutyrate dehydrogenase 2)
- HGD (homogentisate 1,2-dioxygenase)
- CDC42 (cell division cycle 42)
- DPT (dermatopontin)
- BNIP3 (BCL2 interacting protein 3)
- HDGFL3 (HDGF like 3)
- FAM120A (family with sequence similarity 120 member A)
- MCUR1 (mitochondrial calcium uniporter regulator 1)
- NFKBIE (NFKB inhibitor epsilon)
- ELK4 (ETS transcription factor ELK4)
- HSPG2 (heparan sulfate proteoglycan 2)
- GOLT1B (golgi transport 1B)
- NPAS2 (neuronal PAS domain protein 2)

Set: CPC005 VCAP 24H-cortisone-10.0
